# Genes Enriched In Microglia Vs Astrocytes, Oligodendrocytes Or Neurons PMID24316888

Organism: Homo sapiens
Source: Enrichr library HDSigDB Human 2021
Set type: gene signatures collected for Huntington's disease research
Resource: https://www.hdinhd.org/

Genes (159):
ABCC3, ABHD12, ABI3, ACP2, ACVR1, ADAMTS1, ADAMTS16, ADAP2, ADORA3, ADRB1, AGMO, AK1, ANG, APBB2, ARHGAP22, ATF3, ATP8A2, B4GALT4, BCO2, BHLHE41, BLNK, C3AR1, CADM1, CCL2, CCL4,
CCL4L1, CCL4L2, CCR5, CD14, CD33, CD86, CKB, CLSTN1, CMKLR1, CRYBB1, CSF1R, CTSD, CTSF, CTTNBP2NL, CX3CR1, CXXC5, CYSLTR1, DAGLA, DNAJB4, DST, EBF1, EBF3, EGR1, ENTPD1, EPB41L2,
EXTL3, F11R, FCGR1A, FCGR1BP, FCRL2, FGD2, FOS, FRMD4A, FSCN1, GAS6, GBGT1, GNAQ, GOLM1, GPR34, GTF2H2, GTF2H2C, GTF2H2C_2, H2AC4, H2AC8, HAVCR2, HEXB, HPGDS, HPS4, HSPA1A, HSPA1B,
ICAM1, IL10RA, IL1A, JUN, KCND1, KCNK13, KCTD12, LACC1, LAG3, LAIR1, LAIR2, LARGE1, LDLRAD4, LGMN, LIPH, LRP12, LRRC3, LTC4S, LY96, MAFB, MLPH, NAV2, NRIP1, NUAK1, OLFML3,
OPHN1, P2RX7, P2RY12, P2RY13, P2RY6, P3H2, P4HA1, PACC1, PALD1, PDE3B, PDGFB, PLA2G15, PLXDC2, PLXNA4, PMEPA1, PON3, PPFIA4, PPM1L, PPP1R15A, PPP1R9A, PROS1, PTPRM, RAB3IL1, RAPGEF5, RASGRP3,
RGS1, RHOB, RILPL1, SCAMP5, SCOC, SERPINE2, SGCE, SIGLEC6, SLC24A3, SLC2A5, SLC46A1, SLCO2B1, SNX24, SPARC, SPINT1, ST3GAL6, STAB1, TGFBR1, TGFBR2, TJP1, TLR4, TLR6, TLR7, TMC7, TMEM119,
TMEM86A, TNFRSF11A, TNFRSF17, TPPP, TREM2, TTC28, TUBGCP5, UPK1B, USP2

Study: PMID:24316888
